Gene set: Tegafur-175 mg/kg in Water-Rat-Bone marrow-3d
Species: Rattus norvegicus
Database: Enrichr library DrugMatrix
Set type: genes differentially expressed in rat or human cells and tissues after a compound
Resource: https://ntp.niehs.nih.gov/drugmatrix/

Up-regulated or higher (321):
Abcb6, Abcf1, Abi1, Acly, Acta2, Adora3, Adss2, Aif1, Akr1b1, Akt1, Alad, Alox5ap, Anapc2, Anapc4, Anp32e, Ap2m1, Apoo, Arhgdib, Arrb2, Atp5f1c, Atp5mc2, Atp5mf, Atp5po, Atp6ap2, Babam2,
Bach1, Bloc1s2, Bri3, Brox, Bst1, C17h6orf62-ps1, C1h11orf58, C1qa, C1qb, C1qc, Calm2, Capg, Casp2, Cblb, Ccl6, Ccng1, Cd37, Cd53, Cd63, Cd74, Cdip1, Cdipt, Cenpt, Cfl1, Cggbp1,
Chd3, Ckap5, Cma1, Cmtm7, Cnp, Copb2, Cope, Coq3, Cox18, Cox5a, Cr1l, Ctsf, Ctss, Ctsz, Cxcl12, Dapk1, Dctpp1, Ddx27, Ddx6, Dek, Derl1, Dhrs1, Dlgap5, Dnase1l3, Dnmt1,
Dstn, Dus1l, Dut, Dynll1, Ebf1, Eif2s2, Eif4g2, Eps8, Eri1, Etnk1, Ets1, Fancd2, Fbxl5, Fbxo11, Fbxo7, Fbxw5, Fcgrt, Fcna, Fcnb, Fech, Fem1b, Fermt3, Fgf9, Flna, Fmc1,
Fnbp4, Gabarap, Gadd45a, Gdi2, Glcci1, Gle1, Glod5, Glul, Gmfg, Grk2, Grn, Gstp1, Gtf2b, H2ax, HIST1H4B, Hmgb2, Hmgn3, Hmox1, Hnrnpa1, Hnrnpm, Hopx, Hp, Hprt1, Hrg, Hspa5,
Hspe1, Icam2, Ifngr1, Il16, Il2rg, Immt, Inhbe, Ints13, Itm2c, Khk, Pnp, Kmt5a, Lamp1, Lcn2, Ldha, Ldhal1, Lgals3, Lgals3bp, Lig4, Lmbrd1, LOC120101643, LOC366772, Lrg1, Lsm3, Lsp1,
Ly86, Lyz2, Macroh2a1, Man2c1, Map4k2, Med1, Mgmt, Micos10, Mmp14, Mmp2, Mmp9, Mpst, Mrps23, Mrps5, Mtarc2, Myh9, Nap1l4, Naxe, Ncoa1, Ndufb8, Nedd4, Nedd8, Nek7, Nme2, Nnt,
Nomo1, Nop53, Notch2, Npc2, Npm1, Nptxr, Nubp1, Numa1, Oas1k, Os9, Ostf1, Pacc1, Pcna, Pdia3, Pdlim1, Pecr, Pgam1, Pgk1, Pgls, Pglyrp1, Pias1, Pik3cd, Pitpnb, Plac8, Plcg1,
Plrg1, Pnpla2, Pnrc2, Polr2g, Pon2, Popdc2, Ppp1cc, Ppp1r18, Ppp2r1b, Prdx1, Prelid1, Prg2, Prkd2, Prpf6, Prps1, Prr13, Psma5, Psma6, Psmb3, Psmb7, Psmc2, Psmc4, Psme1, Psmg1, Ptpa,
Pts, Puf60, Rab6a, Rabl6, Rack1, Raly, Ran, Rasgrp2, Rbbp7, Rbm8a, Rere, Rfwd3, RGD1561181, Rgs2, Rheb, Rmi1, Rnaset2, Rnf7, Rpl10a, Rpl29, Rpl32, Rpp30, Rps10, Rps15, Rps19,
Rps3a, Rps6, Rpsa, RT1-Da, S100a4, Sae1, Sars1, Scn4a, Selenbp1, Selenof, Selenop, Selenow, Sert1, Sgta, Shisa5, Shmt2, Slc25a3, Slc48a1, Slpi, Smim7, Smpd1, Snrpa, Snrpel1, Snw1, Snx5,
Sod1, Son, Spc24, Sptbn1, Srgn, Srsf5, Stk10, Sub1, Sumo3, Tacr1, Taldo1, Tbca, Tcp1, Timm13, Timm8a1, Tln1, Tmed10, Tmed2, Tmed7, Tmed9, Tmem14c, Tmem176a, Tmem223, Tmem50a, Tprg1l,
Trappc2l, Trim28, Trim5, Tuba1b, Tubb4b, Txn1, Txnip, Tyrobp, Ubqln4, Use1, Uso1, Usp3, Vdac3, Vim, Vps25, Wdr13, Wdr83os, Wipf1, Zeb1, Zfp219, Zfp36l1

Down-regulated or lower (279):
Abtb1, Acadvl, Acyp1, Akt2, Alas2, Alox15, Als2cl, Ankrd13c, Anp32a, Apeh, Arf4, Arl2bp, Arl4a, Arl8b, Asns, Atg101, Atosb, Atp5f1a, Axin1, Azi2, B3GNT1, Baz1b, Bcas2, Bnip3l, Bpgm,
Brd7, Btf3, Btg2, Bud31, Bzw1, Ca2, Calm3, Capn7, Carhsp1, Cbx5, Ccdc28a, Ccdc47, Ccna2, Cd2bp2, Cdc25b, Cdc45, Cdc50a, Cdk11bl1, Cdkn3, Cdr2, Cdv3l1, Cert1, Cib1, Cic, Cipc,
Clk3, Cln6, Cltc, Cndp1, Cnn2, Cnot10, Col10a1, Col1a1, Commd8, Cops6, Cotl1, Cpeb4, Creg1, Cstb, Cxxc5, Cyb5a, Ddx42, Dennd4b, Dennd5a, Dhrs11, Dhx38, Dnajb6, Dnajc9, Dusp7, Eef1b2,
Eif5, Emb, Fam111a, Fam117a, Fam120a, Farsb, Fbl, Fth1, Fundc1, Furin, Gata1, Gclm, Gda, Gins1, Gpcpd1, Gpnmb, Gpsm3, Gypc, Haus4, Hbs1l, Hemgn, HIAT1, Hipk1, Hk1, Hmbs,
Hmga2, Hmgb1, Hmgn1, Hnrnpf, Hspa8, Hypk, Ifrd2, Igfbp5, Ikbkb, Ikzf5, Incenp, Ip6k1, Itpa, Jak3, Kat2b, Kel, Kif15, Kifc1, Klc1, Kmt5c, Lamtor2, Lamtor4, Larp4b, Larp7, Lcp1,
Lig1, LOC120102456, LOC690109, Lsm14a, Luc7l2, Lyl1, Lypla2, Marchf6, Mavs, Mbtps1, Mcm4, Memo1, Mif, Mki67, Mkrn1, Mob2, Mpnd, Mpp1, Mrpl16, Mrpl28, Mrpl43, Msrb1, Mthfd2, Mtmr2, Mybl2,
Ncapd2, Ncbp1, Ndufa3, Ndufa5, Nedd4l, Nek9, Nsmaf, Nup210, Nup88, Nup93, Nxt1, Pabir1, Pacsin2, Pan3, Pcbp1, Pip4k2a, Pip5k1b, Pmvk, Pnrc1, Pphln1, Ppm1a, Ppp1cb, Prc1, Prdx2, Prmt2ip,
Prpf39, Prph, Prr14, Psma2, Psma4, Ptpn11, Rab5if, Racgap1, Rassf5, Rbbp6, Rbis, Rbm22, Rbm3, Rexo2, RGD1563521, Rhog, Rmnd5a, Rnasek, Rnf10, Rnf5, Rpia, Rpl12, Rpl21, Rpl23, Rpl6,
Rps11, Rps17, Rps20, Rps8, Rraga, Rrm1, Rsad2, Scoc, Sdcbp, Serbp1, Serp1, Sertad2, Skap2, Slc16a1, Slc30a9, Slc40a1, Slc4a1, Slc7a1, Smad5, Smap2, Smox, Snrnp200, Snrnp27, Snx3, Sparc,
Spop, Ssb, Stard7, Stk38, Stmn1, Stmp1, Stradb, Tacc3, Taf4, Tagln2, Tardbp, Tceal8, Tcf19, Tcp11l2, Tes, Tfrc, Tjap1, Tlnrd1, Tmcc2, Tmem256, Tomm22, Top1, Tpm4, Tpt1, Trappc1,
Trappc2, Trir, Tsc22d4, Tsen34, Tubb5, Uba2, Ube2b, Ubl3, Ubqln1, Ucp2, Ugdh, Urah, Urod, Usp38, Usp5, Vdac2, Wbp2, Wdr1, Wdr45, Wtap, Xpo1, Xpo7, Ybx3, Ypel3, Ypel4,
Ywhag, Ywhah, Zfand6, Zmat2
